AZD-5363
Homo sapiens, Enrichr library LINCS L1000 Chem Pert Consensus Sigs

Set type: genes differentially expressed after treatment with a drug or compound
Resource: https://maayanlab.cloud/sigcom-lincs/#/Download

Up-regulated or higher (243):
ABCA1, ADGRF5, ADGRG6, AGTR1, ALDH1A3, ALDH5A1, AMIGO2, ARG1, ARHGAP29, ARHGDIB, ARHGEF10, ARL6IP1, ARMCX1, ASPM, ATP5MC2, ATP9A, BNIP3L, BRCA1, BRD8, BUB3, C2CD5, CALCOCO1, CAMK2N1, CAMLG, CARHSP1,
CCDC28A, CCN1, CCN2, CCNE2, CD200, CD9, CDCA4, CDH2, CDK14, CDK17, CDK19, CDKN1B, CDT1, CEP57, CEP68, CIRBP, CLC, CLEC11A, COMMD4, COQ8A, CRABP1, CREBL2, CRIM1, CRIP1, CRYBG1,
CUL4B, CXCL12, DEPP1, DHFR, DKK1, DOCK4, DPYD, DPYSL2, DTL, DUSP4, DUSP6, DUT, EAPP, EDN1, EFEMP1, EFEMP2, EIF3F, EIF3L, EIF4B, ELK3, EMP1, EPS8, ERG, ETV5, F2R,
F2RL1, FANCI, FANCL, FAR2, FCGRT, FOXO4, FSCN1, FST, FSTL1, FXYD2, FZD7, GALC, GALNT6, GPR137B, GPX4, GRB7, GRN, GUSB, GYPC, HAUS4, HBP1, HDAC6, HELLS, HMGA1, HMGA2,
HMMR, HSD17B11, HSD17B2, HSPA2, IFITM1, IFITM2, IGBP1, IGF1R, IMPDH2, INHBA, IRS2, ITGB5, JADE3, JUP, KCTD12, KIF11, KIF14, KLHDC2, KNTC1, LBH, LIG1, LMNB1, LMO2, LTBP2, LXN,
LZTFL1, MACF1, MAFF, MARCKS, MARCKSL1, MARF1, MCM2, MCM3, MCM4, MCM5, MCM6, MDFIC, MGLL, MMP1, MSH2, MSH6, MT1E, MT1G, MT1H, MT1HL1, MT2A, MTHFD1, MYB, MYC, NAP1L1,
NASP, NBR1, NEDD9, NETO2, NKG7, NMT2, NONO, NOP53, NPIPA1, NR2F2, NSA2, NT5E, OSBPL1A, OXTR, PAN2, PAPSS2, PCMTD2, PDP1, PHLPP1, PLAT, PLSCR4, PNMA2, PNRC1, POLE2, PRG2,
PRIM1, PRKD3, PROM1, PRPS2, PSIP1, PTCH1, PTPRE, PXMP2, RAB40B, RAD51AP1, RAI14, RAPGEF5, RBM8A, RBMX, RFTN1, RGS5, RHOBTB1, RNF130, RPL36, RPS4Y1, SF3A2, SH3BGRL, SLC24A1, SLC2A10, SLC38A2,
SLC4A4, SMAD3, SMAGP, SMARCC1, SMURF2, SORBS3, SORL1, SOX4, SPARC, SPINK2, SPOCK1, SPRED2, SPRY2, SPRY4, SPSB3, SPTBN1, ST6GAL1, ST6GALNAC2, STMN1, SYF2, SYNE2, TBC1D2B, TFPI, TGIF1, THBS1,
THBS2, TIMP3, TLE4, TMEM50A, TMSB15A, TNFSF10, TOP2A, TRIB2, TRIOBP, TSPAN4, TUBA1A, UBR7, UNG, WDTC1, WEE1, WWTR1, XYLT1, ZNF217

Down-regulated or lower (240):
AACS, ABCB6, ACACA, ACSL1, ACSL3, AGT, AK1, AKR1B10, AKR1C1, AKR1C2, AKR1C3, ALDH3A2, ALDOC, APOB, ARF4, ARG2, ARMCX3, ASNS, ASS1, ATF3, ATF5, BAG2, BHLHE40, BLVRB, BNIP3,
C3, CAPN6, CBS, CCDC86, CCL20, CDKN1A, CEBPG, CFD, CHAC1, CKB, CLEC7A, CLGN, COL16A1, COL4A5, CRISPLD2, CSTA, CTH, CTSC, CTSZ, CXCL2, CXCL8, CYCS, CYP1B1, DBI, DDIT3,
DDIT4, DEFA5, DENND1A, DES, DHCR24, DHCR7, DLD, DMBT1, EIF4G1, EIF4G3, ENAH, EPHX1, FADS2, FAM162A, FAM50A, FASN, FKBP14, FLRT3, FOLR1, FTH1, G0S2, G6PD, GALE, GCLM, GFPT1,
GFPT2, GHITM, GLRX2, GOT1, GPC1, GPI, GSTT1, HGD, HIGD1A, HK2, HMBS, HMGCS1, HMOX1, HSPA4L, HSPB8, HSPH1, IDE, IDH1, IDH3A, IDI1, IFI30, IFRD1, IGFBP5, IL13RA2, IL1RN,
IL32, IL6, INSIG1, IRAK1, ITPR1, JMJD6, KCNK3, KIF5B, KRT17, KRT19, KRT7, KYNU, LAPTM4B, LCP1, LIPG, LMO4, LRP8, LRPAP1, LRRC59, LSS, LTF, MAGEA1, MAGEA12, MAGEA3, MAGEA6,
ME1, MFAP4, MLLT11, MMP12, MOCOS, MRPL12, MRPL42, MSMO1, NADK, NAMPT, NDUFS8, NEFH, NFIL3, NME1, NQO1, NR4A2, NRCAM, NSF, NUPR1, OAZ3, ODC1, OSR2, P4HA2, P4HB, PCDH9,
PDXK, PELO, PFDN2, PFN2, PGAM1, PGC, PGD, PHGDH, PIK3R3, PIR, PITX1, PLA2G2A, PNO1, POR, PPIC, PRAME, PRDX2, PREPL, PSAT1, PSMB2, PSMD12, PSMD14, PSMD2, PSME4, PTGDS,
PTP4A3, QPRT, RAB1A, RAB25, RAB5IF, RAP1GDS1, RBP4, RCHY1, RDH11, REG1A, RIT1, ROBO1, RTCA, S100A2, S100A8, S100A9, SAR1B, SC5D, SCARB1, SCD, SEL1L3, SERPINA1, SFN, SIK1, SLC19A2,
SLC2A1, SLC2A3, SLC2A6, SLC3A2, SLC7A11, SLC7A5, SLPI, SORD, SQLE, SRPRB, SSR1, ST14, STC1, STK26, STXBP6, TBX3, TDG, TFRC, TGFBI, TIGAR, TIMM17A, TMX2, TNC, TNNC1, TPD52L1,
TRIB3, TRIM16, TTC39A, TUBA4A, TYMP, UCHL3, UCP2, USP15, VLDLR, VTCN1, WFDC2, XPOT, YIF1A, YME1L1, ZNF331
